# Epscs differentiation downregulated circrnas, PMC5798954 (Table2)

Organism: Homo sapiens
Source: Enrichr library Table Mining of CRISPR Studies
Set type: hits from tables of published CRISPR screens

Genes (9):
AHNAK, CEP128, FKBP5, HPCAL1, IARS1, KDELR2, KRT5, VWA8, ZBTB20

Study: PMC5798954
